basal cell carcinoma DOID-2513 mouse GSE58894 sample 730
Mus musculus, Enrichr library Disease Perturbations from GEO

Study: GSE58894
Set type: genes differentially expressed in disease samples or models against controls
Resource: http://www.ncbi.nlm.nih.gov/geo/

Up-regulated or higher (279):
Ccl2, Lrrc25, Pla1a, Arc, Myo1f, C1qtnf2, Otud7a, Il36b, Tnn, Krt7, Dsc2, Csf3, Ccr2, Cxcr2, Cdhr1, Ms4a7, Lilrb4a, Lrrc32, Fosl1, Tfec, Ca12, Tyrobp, Prok2, Aldh1l2, Spink7,
Degs2, Umodl1, Gdf6, Lum, Ehf, Scnn1g, Rgs1, Bcl2a1a, Cfi, Fxyd4, Cd300lb, Gpr65, Fibin, Grm7, Klk12, Tnfsf14, Bcl3, Lrp8, Pdpn, Sele, Cacna2d2, Cxcl5, Itgax, Gjb2, Sod3,
Spp1, Ptgs2, Ccl17, Gsdmc, Ccnb1ip1, Lrrc26, Has1, Acod1, Pcdhb4, Il6, Rnasel, Adcy7, Hck, Adamts4, SERPINB4, Ccn5, CCL13, Adam8, Porcn, Clec7a, Col10a1, Atp12a, Cdkn2a, Trpc6, Ptgir,
Il23r, Il11, Cd300lf, Cxcl2, Csta1, Cpxm1, Btla, Il2ra, Syt13, Rprm, Guca2b, Steap4, Plaur, Mmp19, Serpinb12, Tlr2, Fgf23, Thbs2, Slc15a3, Enpp1, Slc2a9, Atp13a5, Fcmr, Igsf6, Tph1,
Ambp, Prss35, Il19, Meox1, Lbp, Ada, Sirpb1a, Fetub, Mmp8, Tcf23, Vsig4, Cd53, Olah, C1qtnf5, Adamts7, Htr2b, Pdcd1, Cyp7b1, Clec4d, Slpi, Clec4e, Creb3l3, Sh2d5, Lpxn, Il36g,
Ibsp, Akr1b10, Scnn1b, Tff1, Il36a, Abo, Phox2a, Cd5, Klk6, Rptn, Hbegf, Ctss, Cd300c, Fpr1, Rbp2, Rhof, Klk13, Crispld2, Stac2, SLCO1A2, Glrx, Tnfaip6, Pla2g7, Galnt6, Mmp3,
Krt16, S100a9, Gpr84, Il1b, Plekhg4, Il7r, Tnc, Ccn4, Nfasc, Reg3g, Tacr1, Fgr, Mcoln2, Zc3h12a, Samsn1, Il21r, Dio2, Colec10, Ncf4, Gdf15, Krt6b, Slc5a1, Mybpc3, Igfl3, Lrrc4,
CCL3L3, Tac1, Prss22, Pcdhb6, REG1A, Slc38a5, Cckar, Cyth4, Il1rl1, Slc7a11, Tas1r2, Mmp2, Tlr6, Endou, Mtmr7, Tspan11, Sell, Tmprss11a, Serpina9, S100a8, Serpine1, Dnmt3l, Hgf, Iglon5, Artn,
Cd14, Timp1, Fbn2, Pla2g4d, Gata1, Hdc, Plek, Saa1, Ccl1, Trem2, Mrc1, Selp, Cthrc1, Pglyrp4, Clec4n, Tlr1, Postn, Col2a1, Il17a, Ptx3, Amn, Cfb, Tnfrsf11b, Gjb6, Pam,
Tmprss11d, Pirb, C15ORF48, Hoxb9, Gpr176, Adm2, Slc13a3, Bdnf, Bcl2l15, Inhba, Pla2g4e, Klk9, Cxcl3, Zmynd15, Manba, Cpa3, Slc26a4, Twist2, Cgref1, Ankk1, Bst1, Muc5ac, Itih3, Ctsk, Rac2,
Mmp10, P2ry6, Lcn2, Fcgr2b, Mmp13, Slc41a2, Mgst2, C1qtnf3, Fcer1a, Olr1, Ccr5, Ccl4, Krt1, Mmp9, Msr1, Tnfsf11, Lgi2, Dgat2l6, SERPINB1, Slc14a1, Igf2bp2, MS4A6A, Fpr2, Hoxc9, Elf3,
Ms4a4a, Lyz1, Ier3, Spic

Down-regulated or lower (320):
Kcnb1, Itm2a, Lmod1, Pde4dip, Ptp4a3, Unc45b, Fitm1, Fabp3, Txlnb, Prkaa2, Adhfe1, Trim72, Tlcd3b, Cacnb1, Rpl3l, Dusp23, Nrap, Clcn1, Slc24a3, Myl1, Mstn, Myadml2, Ckmt2, Ppp1r27, Sox6,
Usp13, HIST1H2BD, Fgf18, Sgcg, Coro6, Myot, Epm2a, Cfap57, Ikzf2, Srl, Actc1, Pax1, Sebox, Limch1, Grin3a, Cavin4, Agbl1, Ppargc1a, Chchd10, P2rx6, Cacna2d1, Asb2, Pgm1, Trdn, Serpinb7,
Trim54, Cldn3, Tspan8, Myh2, Abcb4, Wnk2, Cox7a1, Gpd1, Ank1, Cacng1, Klhl31, Jph1, Myom3, Il22ra2, Hjv, Srpk3, Kcnma1, B3galt1, Nexn, Amot, Cpt1b, Vgll2, Atp2a1, Rbm24, Cox6a2,
Il20ra, DUSP13, Art1, Aqp4, Esrrg, Ppp1r3a, Selenbp1, Inmt, Slc38a3, Kcnc1, Mybpc1, Vldlr, Tmem225, Fndc5, Slc25a4, Ca6, Padi2, Sypl2, Isl1, Hspb6, Insyn2b, Acta1, Rspo3, Mb, Yipf7,
Stac3, Dusp29, Pygm, Adss1, Sync, Six1, Pdk2, Slc2a4, Hspb7, Osbpl6, Btc, Myoz3, Alpk2, Fsd2, Trim63, St8sia5, Slc9a2, Cacna1s, Myog, Ky, Popdc1, Hs3st5, Mybph, Tmem38a, Pdk4,
Pon1, Chrna9, Gadl1, Myoz1, Chodl, Trat1, Klhl38, Hhatl, Cap2, Ache, Mylk2, Rtn2, Atp1a2, Mylk4, Plaat1, Mlf1, Shisa4, Tmem52, Lmod3, Xirp1, Lingo2, Ces1g, Ccng1, Lrrc14b, Asb11,
Popdc2, Capn3, Obscn, Smpx, Smtnl2, KIR3DL3, Bche, Scn4b, Smtnl1, Tars3, Magix, Chrnd, B4galnt2, Atp1b2, Lingo3, Dapl1, Wnt3, Xirp2, Pgam2, Tmem233, Ldb3, Ca14, Fhl1, Dmpk, Aldh1a1,
Cd7, Ttn, Plpp7, Des, Plekhb1, AMY2A, Synm, Myf6, Egf, Myh1, Eef1a2, Neb, Rragd, Itgb1bp2, Styxl2, Ckm, Vat1l, Tcl1, Lrtm1, Tnnt3, Klf15, KIAA0408, Neurl1a, Tnnc2, Rspo2,
Casr, Shh, Lrrn1, Cd96, Trim55, Ankrd23, Rbfox1, Lama1, Tcap, Tmem25, Kcnj11, Fn3k, Ryr1, Apobec2, Myod1, Crym, Pllp, Mybpc2, Sgca, Tceal5, Abra, Pitx2, Slc25a34, Sbk2, Gmpr,
Fcgbp, Wfdc1, Abca5, Mylpf, Dhrs7c, Fbp2, Gyg1, Gal3st1, Tmod1, Myom1, Svip, Myh4, Myh8, Krt77, Gabrp, Carns1, Opn1mw, Casq1, Alpk3, Chrdl2, Ppp1r3c, Jsrp1, Asb14, Efcab6, Rab11fip4,
Csrp3, Reep1, Pkia, Adcy1, Actn2, Clic5, Cav3, Klhl30, Tnni3k, Gdpd2, Eno3, Pcsk1n, Asb10, Pdzrn4, Gng13, Cldn22, Tcf15, Lgi1, Tcea3, Zmat4, Kcnj16, Neu2, Ctxn3, Art5, Aldoa,
Scgb1a1, C10ORF71, Best3, Smarcd3, Phkg1, Pcdh8, Acacb, Ampd1, Slc26a7, Sema3d, Myom2, Six4, Scube1, Tesc, Mypn, Myoz2, Tnni2, Hspb3, Cryab, Atp6v0e2, Sfrp5, Pvalb, Fbxo40, Klb, Fzd9,
Tmem182, Phka1, Ddit4l, Plcd4, Cmbl, Lrrc30, Frzb, Asb5, Upk3b, Tmod4, Slc6a13, Plin5, Paqr3, Ppp1r1a, Zbtb16, Acoxl, Gdap1, Pfkm, Atp1b4, Ca3
